# TNIK_knockdown_297_GSE17623

Organism: Homo sapiens
Source: Enrichr library Kinase Perturbations from GEO
Set type: genes differentially expressed after knockdown, knockout, mutation or overexpression of the named gene
Resource: http://www.ncbi.nlm.nih.gov/geo/

Up-regulated or higher (300):
KIF23, TATDN3, DCP1B, TTC39A, DHRS2, FAXC, BCL11A, HNF1A, RNF14, SPECC1, LRPPRC, SMG1P2, H2BC3, MAP3K3, IMMT, RPS7, MEMO1, SMIM12, CMAS, MNX1-AS1, MORC4, ZFTA, TSR1, CDC20, NOC3L,
DLAT, UFC1, EMC3, COPS8, CYP4V2, TUBA1B, LOC100128219, MKRN1, DHRS12, GPER1, MPZL1, FAM167B, TMEM192, DR1, SLU7, GCLC, F11R, CNOT11, TMTC4, THAP8, AKIRIN2, RAB3GAP2, CRYBG3, RAB4A, HDAC1,
PUS7L, AP3B1, RAB33B, S100A4, MARCKSL1, TRPV6, DNAJC9, CAPN11, TMED10, TM9SF2, CRTAP, JPT1, RAD51, DPYSL2, TMEM200A, CPVL, BET1, COMMD7, PDCL3, ERN1, TAS1R1, SERPINE2, ZFAND5, GPHRB, ATP6V1G1,
RNF41, C17orf75, H2BC12, ACTR3B, NIPA2, PTPRN, NUDT6, BRF1, GAB2, CLPX, ANKRD28, RAB21, FAM241B, UBA3, PROCA1, RNF135, CAPG, ZNF446, C12orf75, SRP54, FAM226B, AGA, FAM185A, TOP1P2, KCTD10,
CNFN, ZNF362, TMEM230, MTMR4, NXPE3, CTSF, ZFYVE26, SUMF1, ROM1, RMND1, TCFL5, PKNOX1, LOC284648, MIEF1, E2F1, GGCT, LOC728705, COPS3, CPEB4, EPC2, ACTR8, HNRNPH1, TSEN15, COX14, FBXO30,
CLN6, ACAT2, HSCB, CLP1, VOPP1, LBR, XTBD1, HNRNPD, TRAPPC6B, PODXL, CYP3A5, PRKCQ-AS1, MAPRE1, LINC00216, JMJD7, AVL9, GOLGA7, HHAT, COX20, BUD31, CS, PPP1R10, CHMP5, GTF3A, KDELR2,
TTC1, H2AC11, EIF2B1, CARNMT1, ABI1, MED23, ZBTB21, LINC00839, LYRM1, GLOD4, SMIM7, RAP1B, RCOR3, MCCC2, SEPTIN10, ZMPSTE24, RP1L1, COMMD3, SKA1, ZNF747, CRADD, ZNF317, HAPLN4, TTC12, DERA,
KDM6A, BLVRA, BRPF3, PMVK, IL18BP, NFIL3, CUL4A, OSBPL1A, CENPS, TMEM242, GHITM, EBPL, SHMT1, TPST1, YBX1, APMAP, EIF4EBP2, TNFAIP3, LOC100287525, ZC3HAV1, CHCHD3, ATP1B3, ATP5PO, OSBPL10, ABCC2,
LMBR1, YEATS4, SFPQ, ORC5, SYTL3, DDX59, PRKRA, MAT2B, TLE3, HNRNPCL1, TMEM218, HAAO, CFDP1, LOC283454, RUNX1T1, DCAF12, NFYB, SRPRB, CD164, DUSP26, RNF128, C11orf97, SIN3B, TCTA, CDCA7,
HACL1, REEP5, MPC2, GCN1, ZNF707, ZDHHC24, NDRG3, ARCN1, SLC25A5, B3GALT4, RBBP7, MCCD1, CRYZL1, AGPAT1, HMGN2, MRPL18, RLF, ZNF48, RBMX2, TRIM26, GATD3, CDK2AP1, CCDC32, CYP51A1, C1orf52,
CALM1, ZNF524, TSTD2, ZNF273, CHPT1, H2BC7, DNAJC8, DMRT3, RAB36, ODAD4, MBD2, DONSON, UBFD1, TOMM22, SIPA1L1, LRRC37B, HMGA2, EXOC8, PRM1, NUDT4, DLD, SLC25A17, TCEAL8, PPP1R14C, G3BP2,
UBR7, OARD1, PNRC2, NDUFB4, MARK3, MRPL3, H2AZ2, PALD1, ZNF425, LIAS, SEC23B, CGA, SSR2, HMGN4, BRINP3-DT, TMEM183BP, SPHK2, CHEK1, BRD3OS, GCA, LPAR3, HCCS, SRI, SKP2, RCAN1

Down-regulated or lower (300):
USP53, GOT2, NPEPL1, CENPO, ZFHX2, CHMP6, NRBP2, COG8, POLR1F, MRPS30, ETV5, RAB11B, TRMT44, SLC29A4, NXPH1, LRP10, PFKP, CTSB, POMT2, USP21, TBX2, PGGHG, ZMIZ2, MGLL, GNA11,
MUS81, ACTG1, BANF1, LARP6, UBXN1, BCKDK, COX7A2, PIGL, PSENEN, PBX2, CEP20, GPC4, CCM2, RAD54L2, ANKRD18A, DPH7, NOMO1, PHACTR4, TMEM69, GYS1, ATP1A4, LZIC, ERCC4, ITPR3, DENND10,
DRG2, AZIN2, ACCS, UQCC1, MAN2B2, C1QTNF5, SEMA6B, MPV17L2, NDUFAF4, USP46, HS2ST1, TBL1X, A1BG, PCK2, AHNAK2, INPPL1, ICAM5, NOTCH3, TSHZ1, COL23A1, MRNIP, EFCAB7, ITGB5, NHP2, MATN4,
RNF40, MOV10, FEZ1, TMEM11, COL18A1, RPS28, PPM1J, TMEM43, ATP1A1, EEF1A2, TUBGCP6, ST3GAL1, BTF3L4, NBEAL1, LOC100131860, ANKZF1, LRRC8E, SHF, ANAPC11, PDIA2, DHRS1, GPR161, HLTF, NEURL4, RILPL1,
SEZ6L2, ZNF580, EXOC4, ZNF853, TRMT2A, ABHD14B, SRRD, F12, WDR62, SLC25A44, CD302, CHKB, OCIAD1, CA2, PRDX5, DNM1, STRADA, FLJ31713, GNL3L, USP48, C1D, DUSP14, WDR55, IER3, AP2B1,
PHGDH, ACSF2, PPM1F, ZDHHC11, ITGA9, NDUFA11, ATP5F1D, DDX17, NCLN, NBEAL2, TNS1, RFNG, LARP4B, TSEN54, EXT1, PPIF, OVCA2, PPP2R5B, RNF216, LRRC73, MOB4, KRT18, ABCC8, SYTL5, LMTK3,
MLX, C1orf35, ACD, ZNF331, FBXO31, STEAP3, MOGS, IRF3, ANO1, TNIK, ORC2, EDC3, CD276, RRS1, KRI1, SPG7, GEMIN6, TFB1M, NDUFS7, ZNF335, GPAT3, TRNP1, RBBP6, PPP1R16A, MAN2A2,
GON4L, ELAC2, MKKS, PPIEL, NUDT5, TNFRSF25, HDHD5, ATG101, KDM7A, DDX39A, ABR, HSPB1, NKAPD1, RBCK1, ATG4A, CEP89, MED21, LOC100287704, CPSF7, ASPHD2, SSH3, POLR3B, SLC52A2, CDC42EP1, VPS39,
PTPN23, SNHG8, MRPL30, RFC4, WDR90, ULK3, ASB6, ACSL4, WNT10A, DHX8, ZBTB7A, WDR1, EZH1, UBE2Q1, UBA52, SCAND2P, PYCR2, KMT2B, WNT11, CMTM8, RELT, PIGU, SNHG7, POLD2, NR1H2,
GPS2, ATF4, NLGN2, SLC35G2, DIPK1B, DYRK2, AP2A2, WNT3A, ZNF652, SNX27, RAD51C, CAMKV, LSM11, ROBO3, MAST3, PLCD1, ZNF696, ZDHHC3, PRR14, ZFP91, RAD50, PLXNB2, DNAJB12, OBSCN, RAB31,
GPR157, IL2, MAP6, SFXN4, VEGFB, CBS, EPB41L1, TCF7, PTTG2, DDA1, BMP1, PALM, FDPS, MIMS2, ESD, BRAT1, VPS18, UBALD1, TYK2, PPAN, MOB2, COBL, TSPAN4, KYAT1, C11orf24,
FLNB, GRIP2, PRPF8, ERCC2, NDUFS8, MBD6, KAT8, YPEL4, PASK, STK4, NDUFB10, ACY1, KCTD6, IFT27, TUBA4A, GSTM2, MSX2P1, ADGRA2, TMEM158, MEGF6, TMTC2, OGDH, PRMT2, SGSM3, MRPS31

Study: GSE17623
